# triclosan staphylococcus aureus gpl1339 gds2983 chdir

Organism: Homo sapiens
Source: Enrichr library Drug Perturbations from GEO 2014
Set type: genes differentially expressed after treatment with a drug or compound
Resource: http://www.ncbi.nlm.nih.gov/geo/

Up-regulated or higher (739):
AAK71920, AASDHPPT, ABCA, ACNA, ACS, ACUA, ACUC, AGRA, AGRB, AGRD, AHPC, AHPF, ALD2, ALDA1, ALDA2, ALR, AMT, ANSA, ARGC2, ARLS, ARSC2, ASNC, ATL, AUR, BETA,
BETB, BEX3, CAP5A, CAP5B, CAP5C, CAP5D, CAP5E, CAP5F, CAP5G, CAP5H, CAP5I, CAP5K, CAP5L, CAP5M, CAP5N, CAP5O, CCN6, CCPA, CDD, CLPB, CLPC, CLPP, CLPX, CONSERVED HYPOTHETICAL ORF, CONTROL,
CRLS1, CRPPA, CTSR, CUDT, CXCL9, CZRA, DAPB, DEOC2, DEOD1, DFFA, DGKA, DHRS4, DMPI, DNAA, DNAK, DRP35, DUT, ENO, ENTB, EPIA, EPIE, ERAL1, EUTD, F8, F9,
FABF, FABH, FDAB, FDHD, FEMC, FER, FMHA, FMTC, FOLD, FPG, FRP, FTSA, FTSZ, FUMC, FUSA, GALM, GALU, GAPA2, GCVH, GEH, GLK, GLMM, GLMU, GLNR, GLRX5,
GLTA, GLTC1, GLUD1, GND, GNPTAB, GPMA, GPXA1, GPXA2, GRPEL1, GYRA, GYRB, HEMC, HEMD, HEML1, HEML2, HOM, HOMER2, HPRK, HRCA, HSLU, HSLV, HSPD1, HSPE1, HUTG, HUTI,
HYPOTHETICAL ORF, ICAA, ICAB, ICAC, ILVE, INFC, IPDC, ISAA, ISAB, ISDA, KDPD, LACR, LDH2, LEXA, LIN1740, LIPA, LYSA, MAN2A1, MIAB, MNHF, MNMA, MOAA, MOAB, MOAC, MOAD,
MOBA, MODA, MODB, MQO1, MRAW, MRAZ, MREC, MSRA, MTLD, MTN, MURD, MURI, MURQ, NAGA, NAGB, NORR, NRDD, NSAS, NTH, NUOF, NUSB, OPN1SW, OPPC, OPPD, OPPF,
P0A0M1, P63619, PBP1, PBP3, PCKA, PDHB, PDHC, PDHD, PDP1, PEPA1, PEPF, PEPQ, PEPT, PFKM, PFOR, PGI, PHI11_13, PHI11_33, PHKA2, PHOP, PNBA, POLK, PRIA, PROC, PROP,
Q5HD61, Q5HFT2, Q5HG86, Q5HIN1, RADA, RARD, RBKS, RBPJ, RECG, RECU, RECX, RELA2, REXA, REXB, ROCD, ROCF, ROT, RP874, RPE, RPIA, RPLU, RPMF, RPMG, RPSA, SA0614,
SA0799, SA1015, SA1071, SA1256, SA1257, SA1529, SA1805, SA1814, SA2303, SA2401, SACOL0003, SACOL0024, SACOL0063, SACOL0064, SACOL0065, SACOL0076, SACOL0088, SACOL0093, SACOL0110, SACOL0111, SACOL0119, SACOL0120, SACOL0122, SACOL0161, SACOL0163,
SACOL0164, SACOL0165, SACOL0178, SACOL0180, SACOL0181, SACOL0211, SACOL0212, SACOL0213, SACOL0214, SACOL0215, SACOL0220, SACOL0237, SACOL0238, SACOL0241, SACOL0242, SACOL0243, SACOL0254, SACOL0255, SACOL0262, SACOL0267, SACOL0271, SACOL0272, SACOL0273, SACOL0274, SACOL0275,
SACOL0277, SACOL0278, SACOL0279, SACOL0280, SACOL0281, SACOL0303, SACOL0316, SACOL0321, SACOL0325, SACOL0326, SACOL0335, SACOL0341, SACOL0342, SACOL0343, SACOL0347, SACOL0349, SACOL0350, SACOL0401, SACOL0402, SACOL0403, SACOL0413, SACOL0426, SACOL0432, SACOL0436, SACOL0444,
SACOL0446, SACOL0453, SACOL0457, SACOL0466, SACOL0467, SACOL0485, SACOL0487, SACOL0488, SACOL0489, SACOL0495, SACOL0507, SACOL0508, SACOL0521, SACOL0550, SACOL0551, SACOL0568, SACOL0569, SACOL0573, SACOL0596, SACOL0602, SACOL0625, SACOL0633, SACOL0635, SACOL0643, SACOL0645,
SACOL0646, SACOL0655, SACOL0671, SACOL0688, SACOL0689, SACOL0690, SACOL0703, SACOL0707, SACOL0708, SACOL0709, SACOL0714, SACOL0715, SACOL0722, SACOL0723, SACOL0724, SACOL0727, SACOL0728, SACOL0733, SACOL0742, SACOL0750, SACOL0751, SACOL0753, SACOL0763, SACOL0778, SACOL0805,
SACOL0809, SACOL0815, SACOL0821, SACOL0831, SACOL0843, SACOL0849, SACOL0850, SACOL0851, SACOL0869, SACOL0872, SACOL0874, SACOL0875, SACOL0911, SACOL0912, SACOL0939, SACOL0942, SACOL0944, SACOL0945, SACOL0957, SACOL0958, SACOL0959, SACOL0962, SACOL0975, SACOL0977, SACOL0985,
SACOL0986, SACOL0995, SACOL1006, SACOL1007, SACOL1009, SACOL1020, SACOL1030, SACOL1033, SACOL1048, SACOL1071, SACOL1089, SACOL1101, SACOL1119, SACOL1120, SACOL1147, SACOL1162, SACOL1163, SACOL1171, SACOL1172, SACOL1186, SACOL1187, SACOL1189, SACOL1190, SACOL1193, SACOL1205,
SACOL1219, SACOL1220, SACOL1225, SACOL1226, SACOL1234, SACOL1236, SACOL1239, SACOL1240, SACOL1250, SACOL1251, SACOL1303, SACOL1305, SACOL1306, SACOL1313, SACOL1326, SACOL1327, SACOL1344, SACOL1345, SACOL1354, SACOL1355, SACOL1358, SACOL1366, SACOL1373, SACOL1375, SACOL1380,
SACOL1395, SACOL1400, SACOL1402, SACOL1413, SACOL1414, SACOL1439, SACOL1440, SACOL1441, SACOL1446, SACOL1447, SACOL1455, SACOL1464, SACOL1465, SACOL1466, SACOL1484, SACOL1485, SACOL1486, SACOL1493, SACOL1500, SACOL1520, SACOL1522, SACOL1526, SACOL1532, SACOL1543, SACOL1544,
SACOL1545, SACOL1548, SACOL1550, SACOL1555, SACOL1557, SACOL1558, SACOL1588, SACOL1589, SACOL1591, SACOL1593, SACOL1594, SACOL1602, SACOL1603, SACOL1620, SACOL1621, SACOL1623, SACOL1627, SACOL1628, SACOL1629, SACOL1630, SACOL1631, SACOL1645, SACOL1658, SACOL1659, SACOL1660,
SACOL1661, SACOL1662, SACOL1663, SACOL1664, SACOL1671, SACOL1672, SACOL1677, SACOL1680, SACOL1681, SACOL1692, SACOL1698, SACOL1703, SACOL1705, SACOL1711, SACOL1723, SACOL1732, SACOL1738, SACOL1739, SACOL1753, SACOL1759, SACOL1767, SACOL1770, SACOL1771, SACOL1774, SACOL1775,
SACOL1776, SACOL1777, SACOL1788, SACOL1789, SACOL1794, SACOL1797, SACOL1803, SACOL1814, SACOL1825, SACOL1826, SACOL1835, SACOL1842, SACOL1883, SACOL1897, SACOL1899, SACOL1900, SACOL1902, SACOL1905, SACOL1906, SACOL1912, SACOL1914, SACOL1919, SACOL1920, SACOL1923, SACOL1927,
SACOL1929, SACOL1930, SACOL1932, SACOL1933, SACOL1952, SACOL1956, SACOL1992, SACOL1994, SACOL1995, SACOL1996, SACOL1997, SACOL2000, SACOL2011, SACOL2019, SACOL2021, SACOL2037, SACOL2053, SACOL2059, SACOL2062, SACOL2063, SACOL2078, SACOL2088, SACOL2103, SACOL2106, SACOL2114,
SACOL2115, SACOL2121, SACOL2127, SACOL2138, SACOL2143, SACOL2146, SACOL2147, SACOL2148, SACOL2152, SACOL2153, SACOL2156, SACOL2163, SACOL2167, SACOL2173, SACOL2174, SACOL2175, SACOL2178, SACOL2189, SACOL2192, SACOL2195, SACOL2196, SACOL2197, SACOL2203, SACOL2204, SACOL2209,
SACOL2255, SACOL2266, SACOL2276, SACOL2277, SACOL2278, SACOL2291, SACOL2294, SACOL2295, SACOL2296, SACOL2300, SACOL2301, SACOL2302, SACOL2304, SACOL2308, SACOL2316, SACOL2319, SACOL2320, SACOL2321, SACOL2322, SACOL2330, SACOL2333, SACOL2334, SACOL2335, SACOL2338, SACOL2356,
SACOL2357, SACOL2359, SACOL2361, SACOL2365, SACOL2366, SACOL2367, SACOL2369, SACOL2374, SACOL2375, SACOL2385, SACOL2389, SACOL2390, SACOL2391, SACOL2400, SACOL2404, SACOL2405, SACOL2433, SACOL2435, SACOL2436, SACOL2443, SACOL2446, SACOL2449, SACOL2450, SACOL2451, SACOL2452,
SACOL2453, SACOL2456, SACOL2464, SACOL2465, SACOL2467, SACOL2469, SACOL2483, SACOL2486, SACOL2488, SACOL2504, SACOL2505, SACOL2525, SACOL2536, SACOL2549, SACOL2550, SACOL2551, SACOL2557, SACOL2563, SACOL2569, SACOL2570, SACOL2572, SACOL2602, SACOL2609, SACOL2624, SACOL2630,
SACOL2636, SACOL2646, SACOL2647, SACOL2661, SACOL2663, SACOL2666, SACOL2672, SACOL2673, SACOL2674, SACOL2676, SACOL2705, SACOL2722, SACOL2735, SARR, SAV0859, SAV0886, SAV0888, SAV0890, SAV0891, SAV0892, SAV0893, SAV0894, SAV0896, SAV0897, SAV0898,
SAV0899, SAV0900, SAV0901, SAV0902, SAV0903, SAV0904, SAV0905, SAV0906, SAV0907, SAV0909, SAV0910, SAV0911, SAV0912, SAV0913, SAV1666, SA_C10413S10834_AT, SA_C10432S10865_AT, SA_C2416S9773_AT, SCPA, SDHA, SDHB, SDRD, SECA, SECG, SFTPA1,
SHMT2, SLC6A3, SODA1, SPXA, SUCA, SUCB, SUCC, SUCD, SUFB, TAL, THID2, THIE, THIM, THRB, THRC, TIG, TKT, TPO, TRME, TRUA, TRXA, TRXB, TSF, ULAA, UPP,
UREC, UREE, UREF, UTP25, UVRA, UVRB, UVRC, XS, YUKA, YYCF, YYCG, YYCH, YYCI, ZWF

Study: GDS2983
